Gene list: PARP1
Species: Homo sapiens
Database: Harmonizome dataset CM4AI KOLF21J CRISPRi Gene Perturbation Atlas
Description: poly (ADP-ribose) polymerase 1. This gene encodes a chromatin-associated enzyme, poly(ADP-ribosyl)transferase, which modifies various nuclear proteins by poly(ADP-ribosyl)ation. The modification is dependent on DNA and is involved in the regulation of various important cellular processes such as differentiation, proliferation, and tumor transformation and also in the regulation of the molecular events involved in the recovery of cell from DNA damage. In addition, this enzyme may be the site of mutation in Fanconi anemia, and may participate in the pathophysiology of type I diabetes. [provided by RefSeq, Jul 2008] (NCBI Entrez Gene Database, 142)
Set type: gene perturbation
Association: gene-gene perturbation associations by differential expression of gene A following perturbation of gene B
Measurement: gene expression by RNA-seq

Increased expression (220):
PARP3, CXorf65, UCP3, GFAP, NFAM1, TUBB8, C19orf67, GPR20, TAL2, PEAR1, UNC13B, PGBDF, SLC6A2, SCG2, FBXL8, SPINK1, NANOS2, NXPH3, UGT1A8, HES4, BIRC3, ZNF556, EDDM3A, SERTM1, KIAA1755,
LHX1, CCDC87, TSHR, PODN, CTAG2, WFDC13, ITIH6, CHRNB3, C2orf78, SPDYE11, SPINK14, MUC22, MMP20, ATOH1, SMAD4, SLC39A12, SPHK1, AMIGO3, NAPSA, CSNK2A2IP, CAPN9, CCER2, GPR35, RHCG, DNAAF1,
OR2T8, TMPRSS7, BST1, AVPR1A, ROPN1B, UNC93A, MINDY4B, PPP1R2C, RTL9, CBLIF, PLAAT2, GK3, SMIM36, GGTA1, MAGIX, NGEF, TAF1L, CHRD, CLDN9, CCDC13, TAS2R5, NTRK2, NDRG1, TMPRSS11A, PLEKHG7,
MAG, SCRT2, C1orf162, CSAG1, RNF183, CCDC42, TAS1R2, PTCHD3, MYOC, AWAT2, ZNF575, SLC6A18, PLGLB1, GNG8, SCNN1D, BMX, PCDHGB2, ARL13A, VSTM1, ABCG8, CSTA, SIGLEC11, ZNF474, STMND1, CA5A,
ALOX15B, GPR68, NTN5, CD177, FAM177B, PRSS55, EBLN1, KCNV1, EHF, NPFFR1, PKDREJ, CDH10, ALDH3B2, GCSAM, IL19, AGXT2, C2CD4B, RNASE11, SIAH3, THTPA, BTNL2, BTNL9, ETNPPL, LRRC15, KLK3,
CYSLTR1, GLOD5, NUPR1, PLGLB2, DBH, TMPRSS13, TGM7, PCDH20, PPP1R27, PPP1R3G, NPY2R, ZNF541, ADAM21, WNT9A, SLC6A20, GALNTL5, TSKS, GALNT5, NLRP3, CCL5, ENTPD8, ICAM4, CCNO, OR56B1, ZNF534,
CHAD, FAT2, HPGDS, BCL2L15, FUT3, CGA, DDX4, TRIM7, SPC24, KANSL1, DDX21, SLC25A26, COL5A2, OSBPL2, CGNL1, MTERF1, MEX3A, CASP7, JUN, ANK2, SCYL3, CYSRT1, MYL3, MEIOB, FGD1,
CTIF, LYSMD3, CA1, CITED2, SMIM22, EPM2A, ZNF446, IL6ST-DT, GAL3ST4, OSTN, UPK2, IL11RA, SOS2, HNRNPA1L2, IL17RE, ATP1A2, MTHFD1L, TMEM131L, SNX19, INPP5F, POR, TOM1, HAGHL, PHTF1, MACC1,
ARFGAP1, SIK3, MTARC1, PHOSPHO2-KLHL23, GAB2, SS18L1, PTK2, WIPF1, TPGS1, ZFX, ZNF600, MXD4, SLC38A12, RAB3C, CALN1, PER2, NDST3, MTMR4, CTSV, IFT70B

Decreased expression (110):
- PARP1 (poly(ADP-ribose) polymerase 1)
- GPER1 (G protein-coupled estrogen receptor 1)
- EBF4 (EBF transcription factor 4)
- MYL11 (myosin light chain 11)
- LYG2 (lysozyme g2)
- RUMY1 (regulator of UNG2 and MKLN1 interacting yippee protein 1)
- GABRR3 (gamma-aminobutyric acid type A receptor subunit rho3)
- FKBP8 (FKBP prolyl isomerase 8)
- SNRPD1 (small nuclear ribonucleoprotein D1 polypeptide)
- BAMBI (BMP and activin membrane bound inhibitor)
- IPO8 (importin 8)
- IRX3 (iroquois homeobox 3)
- NRG2 (neuregulin 2)
- ARMC12 (armadillo repeat containing 12)
- MCOLN3 (mucolipin TRP cation channel 3)
- AADACL3 (arylacetamide deacetylase like 3)
- SDSL (serine dehydratase like)
- HTR3E (5-hydroxytryptamine receptor 3E)
- HCST (hematopoietic cell signal transducer)
- CPED1 (cadherin like and PC-esterase domain containing 1)
- NXPH4 (neurexophilin 4)
- PTX3 (pentraxin 3)
- FGF23 (fibroblast growth factor 23)
- WDR87 (WD repeat domain 87)
- SLC22A16 (solute carrier family 22 member 16)
- WNK4 (WNK lysine deficient protein kinase 4)
- ADRB2 (adrenoceptor beta 2)
- DUSP10 (dual specificity phosphatase 10)
- DCST1 (DC-STAMP domain containing 1)
- RSPO3 (R-spondin 3)
- LMNTD2 (lamin tail domain containing 2)
- SPATA46 (spermatogenesis associated 46)
- HSD17B3 (hydroxysteroid 17-beta dehydrogenase 3)
- GARIN1A (golgi associated RAB2 interactor 1A)
- TEX46 (testis expressed 46)
- GBX1 (gastrulation brain homeobox 1)
- TMEM255A (transmembrane protein 255A)
- CIMAP3 (ciliary microtubule associated protein 3)
- LRRC8C-DT (LRRC8C divergent transcript)
- DAND5 (DAN domain BMP antagonist family member 5)
- CRACDL (CRACD like)
- GPRASP3 (G protein-coupled receptor associated sorting protein family member 3)
- GH2 (growth hormone 2)
- MYH3 (myosin heavy chain 3)
- PCDHGA9 (protocadherin gamma subfamily A, 9)
- TMOD4 (tropomodulin 4)
- CLIC5 (CLIC family member 5)
- MAMDC4 (MAM domain containing 4)
- THSD8 (thrombospondin type 1 domain containing 8)
- SPIB (Spi-B transcription factor)
- SNX4 (sorting nexin 4)
- TBC1D24 (TBC1 domain family member 24)
- DCDC2 (doublecortin domain containing 2)
- PRKAB2 (protein kinase AMP-activated non-catalytic subunit beta 2)
- DENND4C (DENN domain containing 4C)
- RETREG1 (reticulophagy regulator 1)
- ZNF440 (zinc finger protein 440)
- COA3 (cytochrome c oxidase assembly factor 3)
- HPS3 (HPS3 biogenesis of lysosomal organelles complex 2 subunit 1)
- RAB3IL1 (RAB3A interacting protein like 1)
- IQSEC3 (IQ motif and Sec7 domain ArfGEF 3)
- TRIML2 (tripartite motif family like 2)
- PPM1M (protein phosphatase, Mg2+/Mn2+ dependent 1M)
- CNTD1 (cyclin N-terminal domain containing 1)
- ZNF552 (zinc finger protein 552)
- SS18 (SS18 subunit of BAF chromatin remodeling complex)
- PHB1 (prohibitin 1)
- ECT2 (epithelial cell transforming 2)
- ENSA (endosulfine alpha)
- ALKBH5 (alkB homolog 5, RNA demethylase)
- SEMA6A (semaphorin 6A)
- SEMA4F (ssemaphorin 4F)
- NOXO1 (NADPH oxidase organizer 1)
- DUOX1 (dual oxidase 1)
- VSTM2B (V-set and transmembrane domain containing 2B)
- CLTRN (collectrin, amino acid transport regulator)
- TAFAZZIN (tafazzin, phospholipid-lysophospholipid transacylase)
- H3C7 (H3 clustered histone 7)
- CMTM4 (CKLF like MARVEL transmembrane domain containing 4)
- CYP2J2 (cytochrome P450 family 2 subfamily J member 2)
- TPRKB (TP53RK binding protein)
- NT5C3B (5'-nucleotidase, cytosolic IIIB)
- AK3 (adenylate kinase 3)
- ATP5ME (ATP synthase membrane subunit e)
- VBP1 (VHL binding protein 1)
- ELK3 (ETS transcription factor ELK3)
- CAMK2D (calcium/calmodulin dependent protein kinase II delta)
- ANK1 (ankyrin 1)
- H4C2 (H4 clustered histone 2)
- ANPEP (alanyl aminopeptidase, membrane)
- GABRB1 (gamma-aminobutyric acid type A receptor subunit beta1)
- PDCD11 (programmed cell death 11)
- LUC7L2 (LUC7 like 2, pre-mRNA splicing factor)
- MARVELD2 (MARVEL domain containing 2)
- XRN2 (5'-3' exoribonuclease 2)
- PNRC1 (proline rich nuclear receptor coactivator 1)
- GALK1 (galactokinase 1)
- PSKH1 (protein serine kinase H1)
- BLOC1S4 (biogenesis of lysosomal organelles complex 1 subunit 4)
- MKKS (MKKS centrosomal shuttling protein)
- NFE2L3 (NFE2 like bZIP transcription factor 3)
- CADPS2 (calcium dependent secretion activator 2)
- PTPN11 (protein tyrosine phosphatase non-receptor type 11)
- TDRD3 (tudor domain containing 3)
- DCTN3 (dynactin subunit 3)
- CKS2 (CDC28 protein kinase regulatory subunit 2)
- PSME3 (proteasome activator subunit 3)
- RAMACL (RNA guanine-7 methyltransferase activating subunit like)
- KCNB2 (potassium voltage-gated channel subfamily B member 2)
- BMPR1A (bone morphogenetic protein receptor type 1A)
